CPC006 HT29 24H-pimozide-10.0
Homo sapiens, Enrichr library LINCS L1000 Chem Pert

Set type: genes differentially expressed after treatment with a drug or compound
Resource: https://clue.io/

Up-regulated or higher (184):
NAXD, ITGB5, DSG2, ABI3BP, VAV3, TRAPPC3, CDC45, USP14, VWA7, SLC27A3, CDC20, NOTCH1, ZNF787, AKT3, BAX, CCL25, CYP2W1, CAV3, GDI2, BEX4, GYS1, MAGOHB, HSD17B11, TRAP1, ACP1,
DNMT3L, LINC03124, ETV2, CYP2E1, AOX1, B9D2, DCAF10, GHR, FAM53C, RRP8, ERLIN1, DYNC2LI1, DPT, DLGAP4, GATD3, AMZ2, EFCAB11, FBXL6, TRIM13, PROS1, BTBD2, FICD, DNAJC6, FAM168B, ACSF2,
COTL1, CBLL1, AKR1C2, ZNHIT6, SDHAF3, BIRC2, FBXO9, COL8A2, HOMER2, HEMK1, RPS6KA1, PLS1, APEH, EZH1, IFT122, CDH3, EI24, CRY2, CEP76, HNF4G, DCAF11, CFH, CACNA1D, FSCN1, ERGIC3,
CACYBP, STX1A, ASRGL1, CLN3, BCKDK, CPA4, REEP5, ZNHIT3, ITGB6, ITSN2, CRBN, EDA, ACTG1, GTF2H2B, ZNF79, ACTN2, ZNHIT2, JPT2, ATAD2, RPA2, BATF, ARHGAP12, ANKRD12, UTP25, GTF2H3,
CCKAR, ACTR1A, BTF3P11, CD81, CHMP2A, ADH5, GRM4, ZNF783, CPD, APOE, CORO2B, DENR, PRKAG2, C5, CORT, IL17RC, DNAH9, PTK2B, EPN2, CLPX, ATP11B, FOXRED2, CCDC144A, CT62, CLCNKB,
CBFA2T2, ASCL1, CALU, DIO3, EP300, C2CD5, ANP32A, PYCR3, ENTREP3, HFE, DUSP22, CASP10, CREB1, EXD3, CDHR1, APIP, CCNA2, FDFT1, DCUN1D4, CCDC91, ACO2, BNC2, CAPN6, EDEM3, EPAS1,
POLD4, GRID2, SNCA, CCND1, JUN, CASKIN2, ALDH1L1, DHX9, H3C3, CDC14A, CALM1, MPIG6B, ARHGEF3, CAV2, MAIP1, PTGDR, AKR1C1, GRIK1, TRIM2, FLT1, ZWINT, ADCYAP1, STK10, BCL10, GRIN1,
CDC42EP1, HLF, PKP3, GPR12, ABI2, APC, PLCE1, DRD2, GTSE1

Down-regulated or lower (180):
ABCD1, ACSBG1, ACTA1, ACTB, ADAM3A, ADAM5, ADCY1, ADGRE3, ADRB2, AHCYL2, AKAP8L, ALAD, ALOX12, ALOX12B, AMD1, AMH, ANKHD1, ANKLE2, ANKRD36BP2, ANO10, ANXA3, APAF1, APP, APPBP2, ARAP3,
ARF1, ARHGAP25, ARHGAP26, ARHGEF40, ARL1, ARNT, ASB1, ASIC2, ASTN1, ASXL2, ATP5MJ, ATP6V1A, ATP8B4, AUH, AURKA, BACH1, BBS4, BCL6, BRD3, BTD, BUB1B, C8orf44, CABIN1, CACNA1I, CASKIN2,
CCNK, CCPG1, CD47, CD86, CDC123, CDC14A, CDC16, CDH18, CDKL5, CENPA, CES3, CETP, CHD8, CHD9, CHRNA4, CILP, CLDN11, CMA1, CNIH1, CNOT4, COL4A4, COL4A6, COL5A1, COX5B, COX6A1,
CPOX, CRYAB, CYP2C9, DAXX, DBN1, DCAKD, DDOST, DDR1, DEGS1, DLX4, DNAAF1, DNAJB5, DNASE1L1, DOT1L, DPP6, DRAM1, DTNA, DUSP3, DYRK1B, E2F3, EED, EGFL6, EGFR, EIF4EBP1, EIF4G1,
ELF5, ELMO1, EPO, ESRRA, FAM215A, FBXO5, FERMT2, FGF18, FIRRM, FLJ11292, FOLH1, FRAT2, FUBP1, FXYD3, GABPB1, GABRG2, GAS6, GAS7, GDF2, GFI1B, GFRA3, GK, GMIP, GNAS, GNB3,
GNPDA1, GPR107, GPX7, GRIA3, GRK3, GRN, GTPBP4, GUCA2B, GUCY1A2, GYG2, H2AC4, H2AC6, H2AC8, HAL, HAMP, HAVCR1, HCN2, HMGCS1, HROB, IKBKE, INPP1, INSIG1, ITGB5, JMJD6, KIF14,
LAGE3, LHCGR, MACF1, MRM2, MYO1F, NCK2, NENF, NOP14-AS1, NUP133, OXCT1, PAFAH1B3, PRUNE1, PTPN21, PTPRC, RALA, RPN1, SACK1E, SINHCAF, SLC37A4, SMC4, STAT5B, TARBP1, TGFBR2, TIMM17B, TIMM9,
TNIP1, TXNL4B, UBE2A, USP7, ZC2HC1C
